# CRCGN015_HEPG2_48H:C16

Organism: Homo sapiens
Source: Harmonizome dataset Carcinogenome Chemical Perturbation Carcinogenicity Signatures
Set type: small molecule perturbation
Association: gene-small molecule perturbation associations by differential expression of gene following small molecule perturbation
Measurement: gene expression by L1000 assay

1-nitronaphthalene 100.97 um perturbation at 48 h in HEPG2 (Carcinogenome)

Increased expression (7):
SMIM40, XPNPEP1, EVL, IKBKB, GATA2, UBXN8, ADRA2A

Decreased expression (10):
DHRS7, STAT1, MRPS16, PROM1, ABCB6, ISG15, CLTCL1, BAZ2B, IFI6, IRF9
